Gene list: Il4 KO mouse GSE477 sample 1295
Species: Mus musculus
Database: Enrichr library Gene Perturbations from GEO
Study: GSE477
Set type: genes differentially expressed after knockdown, knockout, mutation or overexpression of the named gene
Resource: http://www.ncbi.nlm.nih.gov/geo/

Up-regulated or higher (196):
Cfp, Txndc17, Cox7b, Tmsb4x, Prdx6, Ifitm3, Tmx1, Nptn, Gm4354, Rps27rt, Rps23, Tmem176b, Rps2, Ctss, Pabpc1, Arpc4, Tra2b, Rhoq, Rps3a1, Snrpg, Rps11, Rasa3, Igkv6-23, Adgre1, Tgtp1,
H2-Eb1, Lilrb4a, Manf, Kif5b, Gm5643, H2-DMb1, Actr2, H2-Ab1, Rpl21, Tagln2, Snx3, Actb, Cfhr4, Ifi211, Hspa5, Rps17, Rpl37, Cp, C1qb, Pltp, Rac1, Gm6570, Klf4, GM19558, C4a,
Epha2, Igkc, Ppp1cb, Tmem131, Jund, Rpl3, Sgk1, Cd52, Gbp7, Serpinb2, Itgb2, Itgb1, Dnaaf10, Fpr2, Tuba1c, Evi5, Rps26, Efnb2, Lilrb4b, Dusp1, Uso1, Aldoa, Arpc2, Ftl1-ps2, S100a11,
Tuba1b, Ap3d1, Pdia3, Marveld1, Itm2b, Pnp, Marco, S100a6, Vamp3, Rpl10a, C3, Rps19, Rps24, Ifi30, Ampd3, Cd164, Klhl9, Fxyd5, Rpl41, Ctsh, Gapdh, Tmed3, Rpl7, Lyz2, Fcna,
Ly6e, Nr1d1, Rplp0, Atp5po, H3f3a, Ghrl, H2-L, Xbp1, Msn, AI506816, Ptpn1, Eef1a1, C1qa, Myadm, Copb2, Ctsd, Ms4a1, Pglyrp1, Midn, Rpl23a, Usp15, Arhgef3, Ywhah, Dynlt1a, Rps18-ps6,
Rpl13, Hspa8, Calm1, Plac8, Arg1, Ctsz, Bcl3, Cd5l, Cdc42se1, App, Cyp4v3, Emp3, H2-D1, Klf2, B2m, Rps5, Cd9, Laptm5, Cebpa, Serpina3g, Mgst1, Myc, Gbp2, Nfe2l2, Anxa3,
Gng5, Ywhag, Gm15772, Cox6c, Smpdl3a, Dynll1, Rpl27a, Thbs1, Fgfr1, Ifi47, Idh1, Actg1, Iigp1, Lamp1, Wfdc21, Tnfaip8, Tpt1, Atp5f1a, Ppia, Rpl12-ps1, Grk5, Snrpe, Rpl34, Mir686, H2-Aa,
Sprr2e, Acly, Id2, Nupr1, St3gal4, Hk1, Alox15, Cct8, Xdh, Anxa1, Gadd45a, Cd24a, Pnrc1, Rps3, Atp6v1g1, Rps15a, Rsrp1, Rhob, Txn1, H2-K1, Sgpp1

Down-regulated or lower (404):
Aamp, Acaa2, Acadm, Ackr3, Aco2, Adam8, Adprh, ADSS, Ahnak, AI413582, Akr1a1, Akt1, Aldh2, Anapc5, Ank, Anxa2, Anxa4, Ap2m1, Ap3b1, Aplp2, Arf1, Arf5, Arhgap1, Arhgap45, Arhgdib,
Arl2bp, Arl6ip1, Arl6ip5, Arln, Arpc3, Asah1, Atf1, Atf3, Atox1, Atp1b3, Atp5c1-ps, Atp5f1e, Atp5if1, Atp5mj, Atp5mk, Atp5pf, Atp6v0b, Atp6v0d1, Atp6v0e, Atp6v1e1, Aup1, Banf1, BC004004, Bcl2a1d, Bhlhe40,
Bin1, Brk1, Brox, Bsg, Btg2, Bzw2, C1qc, Calm2, Calml4, Capn1, Capns1, Capza2, Capzb, Cbfb, Ccdc12, Ccdc186, Ccnb2, Ccr1, Cct7, Cd14, Cd37, Cd68, Cd74, Cdc37, Cfhr1,
Cfl1, Chd4, Ciao2a, Ckb, Clk1, Cln8, Cltc, Cmip, Cmtm7, Cnbp, Cog6, Comt, Copa, Coro1b, Cox7a2, Cox7c, Cpne3, Crtap, Csf2ra, Cst7, Scp2, Ctsa, Ctsb, Cxcl1, Cxcl2,
Cyba, Cybb, Cyp26a1, Cytip, Dhrs3, Dnaja1, Dnajc7, Dock2, Ech1, Ednrb, Eef2, Eif1, Eif3c, Eif3j1, Eif3k, Eif4a2, Elob, Eno1b, Ergic3, Etf1, Ewsr1, Fcgr2b, Fermt3, Fgr, Fkbp2,
Fkbp8, Flii, Fn1, Fosb, Gaa, Gata6, Gatm, Gba1, Gbp2b, Glb1, Glmp, Gm10221, Gm10845, Gm11847, GM19491, Gnb2, Grina, Gsk3a, Gsto1, Gstp1, Gusb, Gsr, H1f2, H2-Q2, H2-T22,
H2ac6, H2bc4, H3f3b, Hadhb, Hcls1, Hdgf, Hdc, Hexa, Hfe, Hint1, Hmgn1, Hnrnph1, Hpcal1, Hsp90aa1, Hsp90b1, Dap, Icam2, Idh2, Ier2, Ier3, Ifi27, Ifitm6, Igf1, Il10rb, Il1a,
Il4, Il6, Inpp5k, Irf1, Irf7, Isca2, Isyna1, Itch, Bri3, Itsn1, Jtb, Junb, Mpp1, Kif22, Klf10, Lamp2, Laptm4a, Lcp2, Ldha, Ldlr, Lgals3bp, Lgmn, Lmna, LOC100504882, Lrg1,
Lrp1, Lta4h, Man2b1, Map1lc3b, Mapkapk2, MARC2, Marchf7, Med27, Mfsd1, Micos10, Morf4l1, Msr1, Msrb1, Mt1, Mthfs, Myl12b, Naglu, Naxe, Ncbp2as2, Ncf1, Ncf2, Ndufa11, Ndufa7, Ndufa8, Ndufb11,
Ndufb5, Ndufb7, Ndufc1, Ndufs5, Ndufv1, Nfkbiz, Nherf1, Nhp2, Nipsnap2, Noct, Npc2, Nr4a1, Nt5e, Nucb1, Nucleolin, Nup54, Nutf2, Oaz1-ps, Ostf1, P2rx1, Pdha1, Pdhb, Pdia4, Pdia6, Pfkl,
Pigt, Pim1, Pim3, Pira13, Pirb, Pisd, Pkm, Pla2g7, Plaur, Plekhb2, Plin2, Plk2, Plk3, Plp2, Pold2, Ppdpf, Ppp1r14b, Ppp1r18, Ppp2r1a, Ppp3r1, Ppp4c, Prdx1, Prkcsh, Prr13, Psma2,
Psma3, Psma4, Psmb10, Psmb2, Psmb3, Psmb8, Psmb9, Ptger4, Ptgis, Ptgr1, Ptpn18, Rab11fip5, Rab24, Rab5c, Rab5if, Rab9, Rabac1, Rac2, Rad21, Rbbp4, Rela, Rgs2, Rhoa, Rnasek, Rnf10,
Rnf141, Zfp36, Rnf167, Rnf4, Rpl22l1, Rpl27a-ps4, Rpl28, Rpl36, Rpl5, Rpl8, Rps16-ps2, Rps27a, Rps28, Rps6, Rpsa-ps10, Rragc, Rxrb, S100a10, Saa3, Sar1a, Scx, Sdhb, Sdhd, Sec61b, Selenot, Selp,
Selplg, Sem1, Sla, Septin7, Septin9, Serinc3, Serpinb6a, Sft2d1, Spp1, Shisa5, Slc11a1, Slc25a4, Slc35b1, Slc7a2, Slfn3, Slfn4, Smdt1, Snrpd2, Snx10, Snx9, Socs3, Sod1, Srebf1, Add1, Srsf2, Srsf5,
Ssr3, Stat6, Sumo1, Sun2, Surf4, Svil, Syngr2, Tbxas1, Tcf12, Tcirg1, Tcn2, Tgfb1, Thrap3, Timm13, Tiparp, Tkt, Tmed2, Tmed9, Tmem165, Tmem250, Tmod3, Tmsb10, Tnfaip3, Tomm7, Tpi1,
Trim28, Trim43b, Trpc4ap, Tspo, Tubb5, Txndc5, U2af1, U2af2, Uba2, Uba7, Ubc, Ubl5, Unc119b, Uqcr10, Uqcr11, Uqcrc1, Uqcrq, Vamp8, Vkorc1, Vmn2r26, Vps28, Ywhaz, Zc3h3, Zfp36l2, Zfp703,
Znhit1, Znrd2
